Organism: Homo sapiens
Source: Enrichr library LINCS L1000 Chem Pert
Set type: genes differentially expressed after treatment with a drug or compound
Resource: https://clue.io/

Up-regulated or higher (34):
CCDC144A, TRAPPC6A, ADRA2A, ZNF586, BCAP29, ATP11B, PTPN12, WSB2, NOL3, SLCO5A1, BTG3, ATP2B1, ABCC6, CCR1, APOE, PAK6, STMN1, WNT7A, GPR161, ARID5B, PLS1, ADH5, VEGFA, BRD3OS, FRZB,
ARHGDIA, PPP1R14B, AMDHD2, SOX11, MARS1, LSM14A, BAG4, AKR1C3, CAPRIN1

Down-regulated or lower (35):
- ADCY2 (adenylate cyclase 2)
- AKAP13 (A-kinase anchoring protein 13)
- AKR1C1 (aldo-keto reductase family 1 member C1)
- AKT1 (AKT serine/threonine kinase 1)
- ALDH6A1 (aldehyde dehydrogenase 6 family member A1)
- ATP5PF (ATP synthase peripheral stalk subunit F6)
- BCL7A (BAF chromatin remodeling complex subunit BCL7A)
- C6 (complement C6)
- CALHM2 (calcium homeostasis modulator family member 2)
- CDKN2D (cyclin dependent kinase inhibitor 2D)
- CLCA1 (chloride channel accessory 1)
- CLNS1A (chloride nucleotide-sensitive channel 1A)
- COPB2 (coat protein complex I subunit beta 2)
- CPNE6 (copine 6)
- CPOX (coproporphyrinogen oxidase)
- CRK (CRK proto-oncogene, adaptor protein)
- DBH (dopamine beta-hydroxylase)
- DNAJC22 (DnaJ heat shock protein family (Hsp40) member C22)
- EIF1 (eukaryotic translation initiation factor 1)
- FKBP4 (FKBP prolyl isomerase 4)
- HTR3A (5-hydroxytryptamine receptor 3A)
- ICAM3 (intercellular adhesion molecule 3)
- KYAT3 (kynurenine aminotransferase 3)
- LHX1 (LIM homeobox 1)
- LINC01565 (long independently transcribed non-coding RNA 1565)
- LPGAT1 (lysophosphatidylglycerol acyltransferase 1)
- NPAS1 (neuronal PAS domain protein 1)
- PSMG1 (proteasome assembly chaperone 1)
- RADX (RPA1 related single stranded DNA binding protein, X-linked)
- RBM6 (RNA binding motif protein 6)
- SHB (SH2 domain containing adaptor protein B)
- SKIC2 (SKI2 subunit of superkiller complex)
- SMNDC1 (survival motor neuron domain containing 1)
- TCEA2 (transcription elongation factor A2)
- ZNF862 (zinc finger protein 862)

Set: CPC002 VCAP 6H-danazol-10.0
